# Hdac5 Interactome In Whole Brain Of Q20 And Q140 HD Mice PMID31040226

Organism: Mus musculus
Source: Enrichr library HDSigDB Mouse 2021
Set type: gene signatures collected for Huntington's disease research
Resource: https://www.hdinhd.org/

Genes (48):
Acot13, Alb, Arhgap12, Arhgef12, Arhgef7, Bhmt1b, Btrc, C3, Cat, Ccdc177, Chchd6, Col1a1, Dsp, Eci3, Eno1b, Eno2, F2, Fbxw11, Fn1, Fry, Hdac5, Hsd17b4, Idh2, Mdh1, Mdh2,
Mtus2, Mzt1, Nedd1, Nfat5, Nme7, Pcm1, Pfn1, Pgk1, Pkm, Plg, Ppp2r1a, Ppp2r2a, Ppp2r2d, Scp2, Sptan1, Thbs1, Tubg1, Tubg2, Tubgcp2, Tubgcp3, Tubgcp4, Tubgcp5, Tubgcp6

Study: PMID:31040226
